# HGFAC

Organism: Homo sapiens
Source: Harmonizome dataset LINCS L1000 CMAP CRISPR Knockout Consensus Signatures
Set type: gene perturbation
Association: gene-gene associations by differential expression of gene A following perturbation of gene B
Measurement: gene expression by L1000 assay

HGF activator. This gene encodes a member of the peptidase S1 protein family. The encoded protein is first synthesized as an inactive single-chain precursor before being activated to a heterodimeric form by endoproteolytic processing. It acts as serine protease that converts hepatocyte growth factor to the active form. Alternative splicing results in multiple transcript variants. [provided by RefSeq, Jul 2014] (NCBI Entrez Gene Database, 3083)

Increased expression (250):
XPO7, IFI27, CA2, COG7, BMP4, PROM1, CXCL12, SFRP1, TFF1, FABP5, S100A7, TOX3, GPM6B, HPGD, TNFSF10, ABCG2, AZGP1, STOM, CLCA4, ATF3, FABP7, AQP1, SERPINB9, ADH1B, CTSS,
MYBPC1, IRF8, RAD23B, CRK, THBD, FGF13, CLDN8, S100P, IFI16, SERPINA3, FABP4, KLF4, MPHOSPH8, PRMT1, ESRP1, MARCHF3, EEF1A2, STK10, RXYLT1, GUCY1A1, TPBG, CD200, AKR1B10, ADAMTS5, ITIH5,
TCTA, RSL1D1, CHRDL1, LTF, ASCL1, NDRG2, CALML5, GABRP, RSAD2, SRC, DNAJC7, U2AF1, CEACAM1, CEACAM5, DNAJA3, SERPINB4, IKZF1, SLC4A1, PADI2, C3, TGFBR3, FBXO11, BTK, MAGT1, RIOK3,
ERAP2, MTUS1, COL4A6, ALDH1A2, NDN, PIP5K1B, SLC6A14, NR2F2, ITGA6, FMO5, CD36, ACP5, NPIPB3, LPP, ATP6V1D, YIPF6, GPX2, BFAR, INAVA, SELL, RET, HSPB8, GPC3, SELE, OGN,
ELL2, MREG, SASH1, MFAP5, SPINK5, GYPC, GCH1, PRKCQ, CCNB1IP1, ARID4A, SLAMF7, KLK6, CXCL14, FIS1, FAM30A, TNS1, RBMS1, FXYD3, CXCL13, RBM38, FRZB, EDNRB, KRT1, PALLD, S100A9,
LGALS9, PLAGL1, MED6, NPM1, GDE1, BST2, COL15A1, TMEM47, MIA, CH25H, RCAN1, PDAP1, DLST, C1QTNF3, TUBB2A, FHL1, SERPINB3, SCNN1B, COX7A1, ISG20, CD93, CD59, MSX1, CRYAB, DES,
MSMB, PRNP, CASQ2, PXDN, TAP2, EGR3, ACTB, P2RY14, SLC1A5, DEFB4A, EPCAM, HMBOX1, MCAM, UQCRC2, KLF2, IKBKE, VLDLR, GAL, TCN1, SLC5A6, PDGFRL, PLIN3, RMND1, KLF6, SLC17A5,
CARHSP1, AMMECR1, PLP1, FAXDC2, CRABP1, RAB11FIP1, CA4, ISG15, MS4A12, CLIC2, OSR2, TCIM, LGALS3BP, FMO2, TMED9, TSPYL5, SIAH2, TRMT2B, PLEKHA5, RASA4, CELF2, SNCA, TFAP2C, TPM2, NR4A1,
DMD, POSTN, CRABP2, PARD3, EHF, LY6D, LMOD1, LYRM2, RASSF2, DNTT, PLK1, AP1S2, NRN1, RNF144A, PDLIM3, FXYD6, TRIM58, PEG3, FGF9, SPRR1B, LDB3, TSPAN1, MX1, TYRP1, SLC39A14,
DUSP4, LAMP3, CD34, LITAF, HCRTR1, AHSP, SP110, ARG1, FOSB, TRIM14, DUSP5, IGF1, PLAT, OLFML3, HLA-F, TRIM22, PDE4B, CSRP2, RNF11, ENPP1, OLFM1, ACKR3, DCUN1D1, ID4, CDC20

Decreased expression (248):
DDAH1, PDGFC, TIMM22, HS2ST1, MAOA, TSPAN4, BGN, SSBP2, CD9, VTCN1, NMU, SLC7A8, FTH1, APMAP, MAGEA3, LIMCH1, ARHGAP29, ADAM9, CHI3L1, PLAAT3, H2BC12, GUSB, TPSAB1, DACH1, ZNF395,
MYBL1, NNMT, RTN3, CTNND1, LOXL1, RGS4, PAN2, POLR2L, RRAGA, SLC37A4, PRKCI, SDC4, VEGFB, DEGS1, BCL7B, SLC3A1, TBC1D16, GALNT1, AGRN, CASP2, CD163, CDR2L, IL1R1, MGAM, ATP2B2,
WDR7, GBE1, SAP30, MAGEB2, FPR1, ZSWIM8, NDP, MSLN, PRKAR2B, CLCN4, AUTS2, WASHC4, IPO13, LYPD1, EFR3A, LRFN4, P3H2, RAMP1, TLR4, OSBPL3, IGFBP1, C3AR1, SMAD7, IGFBP2, FBN2,
STC2, PNPLA2, WSB1, ACSL1, VSIG4, G0S2, CBS, SFTPB, SIRT3, SORL1, GSTM3, NECTIN3, TXLNA, CIT, CTSZ, PTMS, FADS3, FABP6, UCP2, H1-2, GALNT10, STAB1, GALC, HOXB6, GNAO1,
S100A6, FST, ADK, ABCC3, PAPSS1, CCNI, PIEZO1, TOB1, FLOT1, TBCD, SRGN, DMXL2, NOTCH2, ZBTB18, TACC3, PITX3, CPS1, GPM6A, ZNF239, PALM, P4HA1, ITPK1, DNMBP, PLA2G12A, SLC38A1,
AKR1C3, BNIP3, CYTH1, CDC7, PDE10A, PDGFRA, BACE1, PTP4A2, ING2, PPP3CA, LGR5, TKTL1, SUOX, GAPDH, GRK2, NR2F1, OLFM4, FRAT1, SHC1, MEST, SCARB2, MIOS, TEX2, PLD3, EXT1,
CCDC92, HTRA1, PLEC, COXFA4, CFP, EREG, ZFHX4, FLOT2, ANKRD27, RNF19B, SYBU, WASF1, SLCO3A1, PAEP, NDRG1, ALOX5, CPTP, TUBB4B, MAZ, SPATA20, TLN1, MAP1B, CYP4B1, ARHGAP22, TIMP1,
ADSL, PYGL, EXOSC4, FZD2, ATG2A, CTIF, ACSL4, HAMP, PRR16, ENG, EVI2A, CYP1B1, ID1, HMGN3, KDM5D, CHAC1, HOXC10, COLEC12, ERBB2, PID1, ATP9A, MYO6, FURIN, FIBP, SQLE,
PLIN2, VEGFA, TRAPPC4, ANXA4, ATP13A3, VPS16, BBLN, REG1A, ENC1, ADO, TMPRSS4, GPX4, PCP4, IGFBP5, H2AX, EHD2, LGR4, BHLHE40, SOCS5, SAC3D1, WLS, NPTX1, DGCR8, MAGEA12, ABCC1,
NRSN2, ZBTB16, SLC4A2, NDUFV2, AGAP1, ADARB1, ANPEP, TENT4A, ARSJ, LRBA, EIF3L, SQOR, USP25, THOC6, SKIC2, CYRIB, ESPL1, PPP4R1, LGALS4, TEX30, SLC22A1, MCUB, DOCK4

Link: https://ncbi.nlm.nih.gov/gene/3083
